Gene list: GSE166536_3_v_2_docetaxel_mouse
Species: Mus musculus (genes given as human orthologs)
Database: Harmonizome dataset RummaGEO Drug Perturbation Signatures
Description: ko strain balb/c 4t1 murine breast cancer (triple negative) integrin beta 3 knockout dmso 24hr cells vs ko strain balb/c 4t1 murine breast cancer (triple negative) integrin beta 3 knockout 10nm docetaxel 24hr cells (RummaGEO, )
Study: GSE166536
Link: https://rummageo.com/term-search?q=GSE166536
Set type: drug perturbation
Association: gene-drug perturbation associations by differential expression of gene following drug perturbation
Measurement: gene expression by RNA-seq

Increased expression (952):
LIN9, TMEM129, CP, EHF, COL5A3, TSSK1B, SPIB, CCN2, LGALS9, BRD2, HEATR1, HASPIN, MRS2, SPTB, PIK3R3, TSPAN13, CRYBG3, KPNA2, CD276, PPTC7, TGFBR3, DDAH1, FANCA, TFCP2L1, MMP24,
BCL9, PIM2, TTPAL, PSMC4, TMEM109, MPHOSPH10, ATP13A4, ALG3, NPC1, CLPTM1L, ATP6V1E1, CMTR1, PFKFB3, BTBD10, TMEM183A, ATP6V1B2, BATF2, MFSD2A, PIP4K2C, ADAMTS8, BMP2K, PIGK, SHISA5, ADAMTSL4-AS2, PSME3,
LIMK1, SLC45A3, CHIT1, METAP1, GCNT1, POU2F2, TENT5A, SBSN, CXCL9, COLGALT2, MITD1, DOCK11, PARP12, ISG15, YKT6, THBS3, CTPS1, STXBP3, NAA25, ATP6V0A2, ATP6V1H, ACOX2, EIF1AD, PRAG1, CLDN23,
BTG3, SAMD4A, BCL6, MMP10, WNT6, PLA1A, AXDND1, SPTLC2, MAST2, COX18, GNB4, PALM2AKAP2, IRF5, SYNC, TNFAIP3, RNF14, BNIP2, ORAI1, LTB, CGAS, CYP4F22, COL8A1, URB2, IQCN, AGFG2,
STAMBPL1, CDK8, PIGR, SNAP29, RAD51, PARG, PPP2R2A, FBXO39, G3BP2, DDIT4L, TM4SF1, CHD1, GRHL1, TGFBRAP1, CEBPD, SYNGR3, TMEM120A, CSTB, HSP90B1, NTS, JAGN1, AGO2, HMGXB3, PRPF4, CRIP2,
DBF4, DDX24, CCND2, TAF4B, PPP2R5B, PTPN22, KLF4, ABCG2, LRP11, ATP11A, CLEC16A, RIPK2, RTN4R, PSMB8, CFLAR, QRSL1, GTF3C4, METTL16, P2RY6, MARS2, DPH2, TASOR2, SEPHS2, SYVN1, NADK,
ADAR, LIF, NEURL3, TM9SF4, IPO13, TMED8, PARP14, AKT3, ATM, GRID1, CALR, ATP6V0E1, CDH5, IRX2, ANKS1B, POLR2G, HYCC1, PPA1, CLBA1, IL1A, UAP1, CX3CL1, ATP6V0B, MRPL22, GUCY2D,
HSPB8, PTPRJ, URB1, CDH20, RAB5A, PPP1R12B, MUC16, ETV3, TTN, PPM1F, KCNU1, GTF2E1, MX1, MSN, PLAT, RAB31, MLXIPL, PRELP, CTSD, MAP3K7, CTSL, DDX21, PAK3, PPP2R1B, TUBA1A,
CHPF, ZFP36, ARG2, DNASE1L3, ALDH3A1, SLC35F6, SMG5, UBAP1, CACNA1S, RTN4IP1, SLC16A2, LTV1, SSR2, PIK3CB, OAS3, ACAD11, SMNDC1, TOR1AIP2, PDHX, SENP2, PITPNB, SLC31A1, COPS8, HSD11B1, SLC39A4,
WNT5A, DGAT2, AEN, OTUB2, CCDC25, FAM107A, ARIH2, LIN54, MFAP3L, CRY1, CTSW, CD101, LAMP1, CAAP1, NAA20, ANGPT1, ICMT, SACS, PIK3AP1, CCNB1, YTHDC2, PLAC1, FAM171B, PRSS12, SDAD1,
SLC25A44, CCN3, GET3, ICAM1, BCL2L15, WDR7, PGS1, CINP, MED19, CCDC117, RP1L1, USP24, DPEP1, SSU72, DNAJB11, KCTD20, NLRC5, B4GALT5, VPS37A, ORMDL3, TMEM72, SLC11A2, NOL8, ORC2, BAZ1A,
PARP11, TMEM50B, CD40, CLCN7, C2orf66, TTC39C, DUSP8, PLAC8, CCNA2, SPTY2D1, IRF9, CSRNP1, RALB, TMEM126A, REXO2, FAM167A, H2AC1, HSPA4, DNTTIP2, PLAUR, NCBP1, ETS2, NEIL2, ATP10A, KCNAB1,
KIF24, GRIP2, BCL3, ATP6V0E2, IL6ST, ORC1, BST2, MUC1, IFI27L2, CIPC, TPPP, PLEKHA3, CTSB, ODC1, USP12, NR4A3, RAB6A, FILIP1L, COXFA4L3, TBC1D2B, PSMA3, SPATS2L, SLC2A6, TNFSF15, GEN1,
C21orf91, CCND3, ANO4, TUBA1C, TLR2, RRAS2, CHUK, UNC45B, UCHL3, ABCF2, CKAP2L, ENOPH1, SAMD9L, NIBAN1, CACNA1I, ABTB2, B4GALT3, KIF20B, H1-1, SLC39A6, IPO5, FRK, GPNMB, C1S, ANKIB1,
DNAJC13, TMEM229B, MAP2, RAD54B, SPATA13, PPM1L, B4GALT4, ANGPTL4, CACYBP, VMA12, PINX1, CEMIP2, AKIRIN1, RGS16, PPP1R2, CSF3, MAP3K3, LTF, MMP9, CBFA2T3, PRKAR2A, IFI44L, STON2, GDAP2, TATDN2,
TP53INP1, ARHGAP26, BAK1, DNASE2B, ADAMTS4, LIPG, PLEKHB2, ASB1, TNIP1, RFK, SENP5, MAPK6, CYP21A2, FICD, GLA, STEAP4, NRBF2, SLC15A2, MCM10, TMEM176B, KIF3B, ZCCHC2, GPAT4, NPLOC4, OGDH,
TENT5B, TOPBP1, CHST2, IFI35, DGKE, TEX30, STAT2, YIPF5, ATG4A, REEP6, DCLRE1C, DCUN1D5, C2CD2L, ATP2A2, CHCHD2, AFTPH, NOP2, FBXO33, STK35, PARP9, CXCL16, PPIF, LPCAT1, LITAF, GOLT1B,
XDH, PXDN, BDP1, SERP1, SECISBP2L, SEC23B, PTAFR, RBM43, FOSB, RPN1, CDC42SE1, STAT1, FOXA1, SH3BP2, MRPL47, TTLL7, MTHFS, CCL2, MDFIC2, ZEB2, LRATD2, TLR3, PSMD1, AFAP1L1, SLC22A23,
NPHS2, SLPI, TMED10, SIK2, ZDHHC23, FYRD1, BCL10, USP39, NOL10, NPPB, SMG8, BCL2L13, CAMK1G, MYD88, MIS12, PSMA6, ABCB5, NDUFB1, CABLES2, NDUFAF4, NUFIP2, PRELID3B, TPM4, ERAP1, PTP4A2,
XAF1, BPGM, TPBG, SEC13, PPP1R15A, GPR137B, PIP5K1A, NOS2, HCAR2, MED28, LACTB, VEGFC, CYFIP2, SMG7, GDNF, CD74, CISD2, PSME1, THEM6, TANK, SRM, LIPA, TIMM17A, NR2E1, HIPK2,
RASSF10, UPK2, NFKBIZ, PRICKLE1, FBXO48, CREG1, SCYL3, REL, ZNRF1, IDH3A, PSMB2, NCF4, IL2RB, ATF3, BST1, IL18RAP, NUFIP1, MORC3, PNP, ERO1B, PLK3, ENDOD1, ANKFY1, WNT10A, CIAPIN1,
TTC9, IFNAR2, PSMB3, LIG4, DDX20, SYT16, CYYR1, SON, SKIL, PSMA4, GFM1, MIS18A, CLOCK, DBR1, MACIR, HERC6, PDE12, IL24, ZNF597, IRS1, P2RX7, USP54, MCUB, IFRD1, CYP26B1,
ACP3, IL15RA, SNRPA1, ASB8, HSP90AA1, BARX2, KLHL11, ASB2, RTP4, PLK2, IKBKE, RNGTT, PLEKHS1, CMPK2, UBN1, SF3B4, TMEM147, TMSB4X, POLB, TMPRSS6, LCP1, VGLL3, UGGT1, SLC25A25, TRAIP,
LRRC59, TNFRSF21, SLC35B1, VWCE, STRAP, HIVEP2, GPR87, GBF1, SLC31A2, YWHAB, FLT1, TIGAR, TMEM248, TP53, RND1, ZMYND15, HYOU1, PPP2CA, DNAJA4, OSTM1, MTF1, SHLD3, TRIM25, GCA, MARCKSL1,
RAB32, MMP13, TPGS2, LIMCH1, TMA7, IL11, LCN2, TNFAIP1, STX6, CCRL2, ALPL, NOD2, RBM38, NQO1, FXYD2, SCARB2, CFB, P2RX1, PSMD8, NT5E, ADAM22, CDIPT, CDR2, AREG, LY6D,
AFP, SZRD1, NEURL1B, ADAMTS1, SGO2, POSTN, DERL1, IL33, BTG4, NDRG4, RNF4, SLC40A1, WNT11, FNDC7, CCNE1, ARHGDIB, WARS1, MUC20, CEACAM16, STEAP3, EPN2, NBL1, FOXRED1, ZC3HAV1, PCYT1A,
ALG14, ZBTB18, MEGF10, EIF6, RNF11, ITGA5, LYSET, TUBB6, IL6, KNOP1, RRN3, CPEB4, CNEP1R1, NAA60, HMOX1, STEAP1, LMX1A, UTP18, DHX58, EDN1, RRAGC, TIMM29, MYO1D, YWHAH, SIRAL1,
MLF1, HSPA4L, ZNF281, ALS2, SLC20A1, S100A8, ARF4, PNPT1, PROCR, NRP2, SC5D, COPRS, CALM1, ATP6V1D, TNFSF10, TAPBP, AK6, CCL5, AIM2, CPSF2, FAP, GXYLT1, RIGI, SPATA2, TMEM176A,
USP18, IFIH1, MREG, STRA6, UBLCP1, SUSD6, CYP1A1, DNAJA1, CLCN5, KRT80, CCDC86, PIP5K1B, C15orf62, CASP7, CELF4, IGFBP7, SELENOS, MYO10, RSAD2, DTWD1, TAGLN2, PLEKHO1, KRT16, HDC, NUBP2,
CITED4, SPSB1, ASCC3, SETD7, CCL20, ZCCHC10, PMP22, MYOM2, SAMD4B, NTN1, KPNA1, CHI3L1, GYPC, ARHGEF3, ESD, EDEM3, FOXN1, TRAPPC10, MYBL1, RAB7A, CDH17, TPRG1L, MLXIP, XIRP1, DGKH,
GLIPR2, BYSL, TOPORS, YRDC, AFG2B, TNFRSF9, TMEM119, PDXP, CAB39, USP42, FEN1, ZNHIT3, GALNT3, HELQ, SYNE1, AOC2, IRF7, PARM1, CPEB2, PGLYRP1, RND3, KAT2B, DND1, AREL1, PSME2,
CCN1, NUP42, LRIG1, ATG2B, PLEKHH1, TXNRD1, NRG1, PTPN13, MUC4, STK38L, IDO1, PLIN2, ACTR1A, GCLM, DNAJB5, NOL9, GPN2, CD14, CEP43, SEMA3C, SERPINE2, ATP6V0C, GRN, HELZ2, DNAH5,
HFE, SOD2, COL9A3, INIP, CACUL1, PTGDS, GEMIN5, ELK1, SF3B3, PELI1, NCEH1, KPNA4, DUSP1, GTF2H1, IL13RA1, GTSE1, DENR, CCDC116, RAB21, VCAM1, DENND2B, ADORA1, USO1, SENP3, HSPA5,
UBE2L6, GTF2F2, OPA3, ATP1B3, RMDN3, NUS1, EIF2AK2, ZDHHC3, BID, RNF213, COQ10B, KRT17, HP, CDCP1, ADAP1, ABHD17B, ACTR2, EAF1, UFSP1, ANKRD23, DTX3L, TGFBR2, PARP10, SEC23IP, ZC3H12A,
ATG16L1, MTFR1L, SLC25A33, SLCO4A1, NIP7, IGF2BP1, PNO1, NDEL1, AKR1B1, TMEM150A, KIAA1191, TRIM21, PTGS2, ZNFX1, RGS5, UBA7, CDCA8, ENPP4, SDF2L1, STX11, MLANA, ESCO1, FOS, GAS7, PAX5,
TMEM165, DHX29, TNF, TRAPPC13, MYBPH, DDHD1, EPS8L3, CASP8AP2, GABRP, TDRD7, PRDX5, IFIT2, SMCR8, PHOSPHO2, SAMHD1, CDC25A, L3MBTL2, FYN, TOR1AIP1, ACOD1, FXYD1, LGALS3BP, BBLN, WDR75, CSF1,
LY6E, TRIM26, CASTOR1, PTP4A3, GCH1, GDPD5, NFKBIA, APOBEC1, PRKX, SRPRB, DUSP3, CD274, FOXN2, SP100, CLDN1, P3H2, FAS, NMD3, CYCS, TOR3A, PDIA3, SEPTIN4, CDKL1, BLNK, CLIC4,
MANF, C3orf38, B2M, ZSWIM1, NECAP1, ATP6AP1, CASP8, CASTOR2, TLCD4, BIRC2, STMN4, YTHDF1, RCAN1, OXR1, ERCC8, IFNGR2, ASF1B, PTTG1, SLC25A22, CSF2, FOXK2, UCHL5, TRAK2, SLC10A6, SPRYD7,
RAB15, AGFG1

Decreased expression (883):
CBX6, LDLRAP1, UQCRH, PGF, SPTBN1, NAB2, ANKMY2, HIP1, RAB3GAP1, NEXN, SORCS2, PGAP1, INF2, PRRX2, ZNF12, RPL15, MACROD1, S100A4, TCEA2, VMAC, SLC6A6, H3C13, GTF2I, ZNF575, ZCCHC14,
GLUD1, ZNF524, COX20, POLD4, ALDH16A1, KMT2E, CPT2, WDR6, SGMS1, PLD2, SLC2A9, BICRAL, SIX5, RPS28, TERT, GRHPR, ZCCHC24, NNT, UBXN6, TRPT1, LRRC26, EGR3, ARHGEF40, CTDSP2, SYNJ2,
RPS15A, CAV1, NFE2L3, ECHDC3, FLNA, GATA3, MALL, HPS1, SPRED3, GARIN5A, CYB561A3, EGFL7, MGST3, EFNA4, RPL35, TCIM, MTA1, ANK3, SEMA4G, ABHD14B, MND1, GLOD4, BHLHE41, PLXNA3, SLC25A11,
TRAF3IP2, IDH3G, EML1, OXSR1, LTBP4, DLG4, LMAN1L, LTBP1, EYA1, LTBP3, MICAL2, CLN6, BEND5, POMT1, SH2B3, ASL, RPL9, SMARCC2, ARHGEF25, NGEF, GSN, BMP1, LCMT1, PHYHD1, SRCAP,
PHF1, SDC4, TCF7L2, GPC1, SUCLG2, NAP1L1, PTK7, UPP2, DARS1, CCDC97, SRGAP3, R3HCC1, ARRDC1, NPR3, KDM6B, TXNRD2, KREMEN1, PREX1, SIVA1, LPIN1, LAMA5, IGBP1, LDHD, DQX1, TNK1,
WIZ, CHD2, ULK4, CDKN1B, ADGRG3, NME3, SCP2, RPL17, CCDC88C, IDH2, COQ8A, BTBD2, ITPR3, IFT46, DAGLA, YPEL2, PBX2, PPP3CC, KRT13, HADH, RPS9, RPL6, NPM1, KRT18, PHF14,
TEAD2, FMNL3, SEC63, FURIN, ZNF395, WDR31, CDK5R1, PXMP2, FOXD2, RPS4X, CTXN1, ATRAID, BLOC1S1, SRBD1, TOGARAM2, COL4A5, PORCN, RPS15, HNRNPA1, DDHD2, CARD6, THRAP3, NHEJ1, SUPT3H, RPL23A,
JAK2, ANKRD13B, PEAK1, MED16, THOC6, TMEM106C, SGIP1, HACL1, EYA2, FBXL20, MTCL1, KHK, PRSS8, MPST, TMC4, TMEM184A, HCFC1R1, MAPK3, GGACT, ARHGEF9, GSTZ1, ARHGAP18, RPS19, CISD3, PLXNB1,
DMPK, SIGIRR, YPEL4, BAG6, PTPRU, P4HB, DYNC2I2, TNS2, BORCS8, SGSM2, SERTAD4, CAMSAP3, RPS17, RPS24, PARP16, SERINC2, HDAC7, CBLB, LRRC75B, DYRK1B, HSPB7, CD109, HOXA3, PRXL2C, CTTN,
PGM1, NADSYN1, UNC5B, EBP, RASGEF1B, CRYL1, MAN1C1, NFXL1, EEF2K, FAM162A, PRKD3, SMARCA2, BPIFB4, RPL14, NGFR, NEURL2, CACNG1, PTGIS, FMN1, TUBGCP2, GAMT, RASA4, TBL1XR1, EVC, COPG2,
HGSNAT, RPS14, DOCK1, PLCB3, HTRA1, RAB34, SHISA2, PFKP, PDK1, DBP, EPHA1, PLPP2, PKP2, DLG5, PFKM, WDR19, DCAF4, NSA2, AFAP1, H1-2, S100A6, C19orf84, MMS19, TMEM74B, SLC25A3,
RPS27A, ABCD4, ABCC3, JUP, ATP1A1, RDH10, NPNT, IPO8, FOXO4, ULK2, PEX11G, NRDE2, HSPA8, PTCH1, PLPPR3, SLC16A13, RIN1, NOTCH3, PADI4, MYO1H, SHF, FHL3, PCOLCE, ANO8, SEPTIN6,
DALRD3, ITGA3, ARRB1, DHX34, UGDH, H1-5, BKGD, SDF2, RDM1, ATP6V1B1, AMOTL1, IL6R, NRM, IGF2BP2, HES1, STON1, LDHA, FUZ, FAM120C, PERP, TPI1, TRMT1, PFKL, ATP7B, NPHP3,
NEDD4, TBC1D16, KAT6B, PROM2, NATD1, SLC9A5, CRACR2B, USE1, KIAA1217, NOXO1, IRF2BP2, RPL34, ZNF251, LRRC8D, DOK1, HAGHL, CNTNAP1, RIPK4, METTL27, AMOT, ERCC1, PTPN6, NOP53, MAPT, LAMB1,
ZNF316, CORO6, CCDC22, PPOX, LAMC2, KHNYN, MIX23, ALDOA, FN1, POFUT4, CHDH, TENM4, AGBL5, TNS1, SAMD14, IVD, ACAT1, TRERF1, INTS7, SAT2, PRELID1, OXLD1, PTPRF, COL4A1, DDX17,
PLEC, MBD6, RAMP1, FAM114A1, DHX57, ASPH, ZBTB4, GLB1, ALDOC, PLA2G7, HOXA2, ULK3, MAML3, PKM, ITGB4, CELSR1, ENO2, FAH, MCEE, PKN3, PKD2, RPS29, ZNF516, STARD4, ANKRD37,
FES, DAP3, SLC50A1, MAGED1, INPP5E, MTHFD1L, ZER1, FBXO31, MSLN, CA9, HMG20A, NMNAT2, SLC16A11, NOCT, RPS21, USP11, CROCC, LONP2, LRRC61, SORL1, XKR5, DNAJC28, FERMT1, RHBDD2, EFCAB3,
ADD3, D2HGDH, SPACA6, RNF130, CUL7, ANXA2, FRMD4A, ADAMTS10, ECHS1, LMTK1, AHNAK, TTC21B, EGLN1, NIPSNAP1, PPP1R9A, TXNIP, AP5B1, COX7A2L, IDS, SFI1, NRP1, TCP11L2, MSH2, USP3, TSC22D3,
EEF1B2, ARSA, PATJ, TEP1, RPL7A, ADGRG1, ARHGEF19, SIAE, PADI2, GHRL, AK3, PRKAR2B, FOXQ1, NOS1AP, KLHL33, MCCC2, RAB7B, IGFBP4, MEIS1, ACACB, RNF113A, LRRCC1, DAG1, SBK3, VWA1,
SNED1, KXD1, ADAMTS6, RREB1, TTLL10, SCARA3, ZNF692, EEF1A1, SFXN3, IFT140, CDH23, IARS2, BNIP3L, KANK3, CAVIN3, CACNG4, FZD6, ANGPTL2, WNT9A, C1orf226, TGIF2, TAB1, SERHL2, SNRNP200, LYST,
SLC37A4, H2AC25, NARF, PIGQ, CYP2S1, RAD51D, GALNT15, CTSH, PXDC1, PTGES, GPR157, PCMTD2, IGSF9, DVL2, MASP1, SPTBN2, NDRG1, MXI1, RPS20, DPYSL2, SLC44A2, APOD, MCM7, ACADM, KDM3A,
SLC25A45, EPHB6, NEK8, EML3, RPL10A, ZC3H4, SLC4A11, GLG1, ANKLE1, EGLN3, FGGY, HSPG2, CNPY2, AP3D1, ABTB3, ABCB8, PKP1, SYNE4, PCCB, BSN, RCBTB2, RPL37A, BNIP3, ASCC1, NACA,
SIGLEC15, MIP, FNTB, ACSS2, C1QTNF1, ZNF608, ACE, TRAPPC6A, BSG, CYP24A1, SYNE2, CRTC1, FAU, AGL, IMPA2, ETFRF1, KRT19, ATP6V0A1, SLC25A48, TADA1, TRPM4, RNF186, MYCBP2, KIZ, METTL26,
PAOX, CHD3, ELK3, SNX5, UBE4B, VAMP2, NME4, MAP3K20, EID1, MYH7B, SEMA3F, P4HA1, MCRIP1, TMEM143, TAF1, SPATA46, ACSBG1, PABPC4, KLHL36, CITED2, GRIN1, BFAR, AKR7A2, FOXL1, PXYLP1,
ENO3, LPAR1, MAN2C1, PAPSS1, FUNDC2, KDM5B, ALDH5A1, GM2A, MMP11, ZNF579, VEZT, GLS2, DCAF8, VPS26B, RPS3A, JAK3, VIM, CAMTA1, RPL3, SYNGR1, RECK, RPS8, MXD4, DGLUCY, BCL9L,
TRIB3, XYLT2, DYNC2H1, THSD4, UBE2H, ALKBH5, ITPRIPL1, FADS2, AFMID, COL16A1, SDC3, IL1R1, ELP3, ADAMTSL3, HNRNPR, RUNX1, AP4M1, LAMC1, R3HDM2, RPS26, PDE4D, COL18A1, ITGA6, THRSP, CBX8,
RDH5, KRABD3, VSIR, SUN2, RPS5, KRT15, NRBP2, CTDSP1, FZD2, ASAP1, POGLUT3, RPL7, CRYBG1, DGKZ, JMJD8, CCDC136, RTN4, RPS11, MEGF6, FLOT1, TRIB2, NREP, SSPN, DDIT4, PEX26,
RARA, OSBPL2, AP3B1, BCKDHA, POLI, PECR, WWP2, ERGIC1, INAFM1, PCK2, HNRNPL, LBH, XPA, BHLHE40, L3HYPDH, HOXA6, PTER, LIPE, DOCK6, ESPN, PDCD4, PLP2, SH3TC1, DEPTOR, SEPTIN10,
IGF1R, ANO1, SCARA5, H3C1, PRSS57, IRS2, ADSS1, TOR4A, INPP5K, CSK, IGF2R, PACS1, MTAP, GAPDH, RPL23, FBXO10, HDAC11, SPARC, SLC14A1, PAFAH1B3, TMTC2, ACCS, TTYH3, ARRDC3, CTNNAL1,
HR, CALCOCO1, NFYB, PCYT1B, ACSL3, FEZ2, COL7A1, NPTX1, SH3KBP1, PROC, TRMT112, BCL11A, SBK2, KRT23, MBTPS1, EBPL, FAHD1, H1-0, RPS25, PCMTD1, MTSS1, LRRK1, EPHA4, RPL22, APCDD1,
EIF4B, H2AC4, TGFA, CLCN2, SELENON, WDR90, SCN3A, GJA1, HARBI1, LMNTD2, AUH, SLC27A1, VWA8, GATD1, BMP7, SYT8, HOXA5, SLC2A1, RNF167, EFNA1, RGS11, ESRP2, THBS1, KIF16B, DENND4B,
HIGD1A, RPS6, PLOD2, CCNG2, CTNNA1, RPL4, BAHCC1, ADCY7, ADD2, SKIC2, QSOX1, TCF20, CD99L2, PRKRA, TBC1D30, C9orf50, VHL, RPL22L1, CPE, FAT1, SKIDA1, PGAM1, PGK1, SNX21, PLCE1,
HSD17B10, VASN, TLCD1, NAV2, NFIX, GRB7, KCTD11, ACSF2, DCP1B, GALNT2, TLE2, UVSSA, OGA, GATD3, SEMA6C, PDF, RACK1, TOM1L2, TRAPPC12, BCKDK, SEMA4C, MGAT3, IRF8, SEMA6B, NXN,
ARHGEF15, MXD1, RDH14, MRTFA, ANKH, ASAP2, NFATC2, DOCK9, GPR146, TFAP4, TKFC, CROCC2, BSCL2, NONO, NUDT9, CCDC191, PWWP2B, PDHA1, SMTNL2, PEX6, S1PR3, GZF1, EEF2, CLU, IBSP,
ECHDC1, PCBP2, PRDX2, EPB41L1, MEGF8, CRLF1, EXOC7, ACYP1, CCNI, NEK1, RPS6KA2, DAP, DMTF1, YPEL1, PDK2, GYS1, ZNF358, IGDCC3, ATP13A2, SIRT5, SPTAN1, AFAP1L2, NAGLU, DGKA, HEMK2,
ERBB2, PINK1, MPND, NOPCHAP1, FBLN2, MAP1B, ELMO3, ACAP1
